metampicillin-2286
Homo sapiens, Harmonizome dataset CMAP Signatures of Differentially Expressed Genes for Small Molecules

Set type: small molecule perturbation
Association: gene-small molecule associations by differential expression of gene following small molecule perturbation
Measurement: gene expression by microarray

Increased expression (100):
SOCS3 SLC15A1 APOL3 SETBP1 ADAM12 PKD1L1-AS1 MYCN SBNO1 IHH CRMP1 RNF126P1 ZFPL1 MAN1A2 MYL4 FAT4 NR3C1 PRKAR1B SLCO4C1 XRCC2 TEP1 SRGN FGF22 TAS2R10 CELF2 APBB2
SLC39A9 HSPB6 JCAD HOXB5 SUZ12P1 PAPPA2 FRMD1 CDH11 MYH14 C10orf95 PATZ1 GSK3A USP36 SRRM2 CLN8 CNMD PLPPR1 DYRK1A DMXL2 ADGRE3 ACAN IGKV3-20 TBX5 CTNNA2 ADH7
ARHGEF17 SNRK EFNB3 ING4 LRRFIP1 AFF1 HGF HUS1 STAG3L1 THRB ZNF652 A4GNT IFT54 MTRF1L KCNS1 PADI1 RERE NUP54 SMPD1 BIRC7 FEZ1 ORM1 TJAP1 TNFRSF10C SEMA6D
INE1 TRPV6 OGA ACP3 SLC7A8 ATAT1 UBA6 NPY6RP GAS7 ACVR1B CDK14 TNNT2 NR6A1 HAAO SCGB1A1 CASP10 RNF125 NPAS3 ETV7 RND1 ARVCF SYNPO RCN1 GHRHR TSPAN32

Decreased expression (98):
NXPE3, OR12D2, SECTM1, MMP3, STMN3, ELP6, R3HCC1L, CBL, CD80, DNALI1, JPH3, RFPL1S, SULT2B1, EML4, GNG13, RCAN3, CDK18, CFAP45, DDX51, DMTN, NYNRIN, ABCA7, NSD1, KCTD17, NAG18,
RPH3AL, EMCN, LARP6, ZNF428, NOL10, S100A2, TMPRSS4, LIN7A, HYI, SPON2, RLN1, HP1BP3, C14orf93, VPS9D1, AKR1B1, TUBA3C, MICAL1, GADD45G, B3GNT2, GMEB1, NFKBIL1, RNF39, BHLHE41, KIF13A, HERC3,
PITPNM1, MTA2, USB1, ARRB1, ADGRE5, KIAA0319L, DUSP9, PCDHA6, MICALL2, GBP2, TRIM36, RAB3IL1, B3GALT4, POM121, SLPI, ZNF516, SPACA9, NDE1, TMLHE, PLEKHS1, TBC1D17, MYF5, SAYSD1, HOXC10, A4GALT,
POLL, PRR4, RIN2, ITPKB, TSGA10, WASF2, MEFV, EMP3, KLHDC8A, C3, ZNF862, TFAP4, CTRL, ARC, PIP5K1A, LINC03124, BAG4, QTRT1, CLGN, ERCC6, DOC2A, PDE12, STRN
